ZNF112
Homo sapiens, CM4AI KOLF21J CRISPRi Gene Perturbation Atlas, Harmonizome

Up-regulated genes (252):
LMX1A, KCNC2, SLC6A20, PCDHA2, ZDHHC14, LCT, GBP4, SLC12A6, FAM240A, GTF2A1L, BPIFC, MS4A15, ZNF391, SH2D6, PNMA6F, LAMB3, UNC45B, GPR62, BFSP2, SPECC1L, NR5A1, HIC1, MS4A6A, CCNC, CES4A,
LRRC26, SPEGNB, B3GALT4, CBLN1, PRSS55, CLDN14, CD8A, NRROS, COL5A1, HTR2A, CSNK2A3, BAAT, NFIL3, STAP1, PRAP1, PPDPF, GALNT9, POP4, H4C12, MDM2, LAMP3, UBE2L5, FOSB, HES3, PTGS2,
ILKAP, LRRC73, FSTL4, LYL1, DHRS7, DDI2, CYB5R3, SYTL3, BSND, SPADH, GH1, CD28, TRPM1, ASB11, AVPR1B, HGD, PCDHGA7, CHRNB3, KRT34, ANAPC7, RUFY4, LBHD1, ETV3L, PPP1CB, PTK6,
MS4A4E, ERICH3, PTGFRN, GRM6, LRRC15, TSKS, FAIM2, MEIKIN, ITGBL1, FFAR4, FABP12, SLC22A16, CDH17, HNRNPA1, OIT3, OR14A2, POU4F1, RPS10, PKP1, SCGN, SPINK4, PAX4, EPGN, TFF2, TOR1AIP2,
ECM1, C10orf120, YY2, SLC23A1, ZNF454, FSHR, CSAG3, COLEC10, DDAH1, MYF6, CRYBA1, TMEM132D, RBM11, DDC, EXOC6B, ZNF516, LECT2, GPR35, ADAMTSL5, RAB28, HS2ST1, COXFA4, ZYG11B, PON1, H3C14,
DNASE2B, LRRC47, AZU1, SLC43A3, GNG11, CDHR5, AQP8, ZNF724, VWC2L, NANOS3, SPOCK1, RIT1, CEP68, CD8B2, ZBED6, GLP2R, FIMP1, NDN, PPBP, OR52N4, MICOS10-NBL1, OR2J3, CABIN1, DKK1, PTH2,
PTPRM, RSPH4A, CAPSL, MOV10L1, DEFB134, RIMBP2, S100A2, SETSIP, ZNF165, CABS1, TEX13C, GJA4, ALG5, MAP3K21, ANKRD63, PTPRC, BHLHA15, ODR4, LOX, CPB2, KLF5, HHLA2, LDLRAD2, CRYAA, PCSK5,
PCDH12, NLRP4, CERKL, PROX2, HES4, CCL17, ASB12, ZDHHC16, SERPIND1, WNT9B, MS4A5, TNFSF11, SH2D1B, TMOD4, CCDC152, LARP4B, CHRFAM7A, BST1, OTOF, GAB2, LY6K, TUBB8B, TYR, PCDHGA2, NUDT10,
ZNF37A, PARVG, FABP4, CDCP2, PRG4, NR1I3, POTEG, AIPL1, MAB21L2, SPATA9, UBE2D1, SEC24B, SEC24C, ODAPH, ARL5C, SELP, KLHL41, ANKRD2, MT1M, CLDN34, MB, KIF13A, COLEC11, GUCY1A1, SLC28A1,
NAT16, ADRA1D, OR2B6, TESPA1, SCML4, DHRS4, NR0B1, MSANTD1, SLC26A9, TPPP2, MATN3, CBLIF, ZNF195, ACOXL, ASPA, SYTL4, SLC4A1, ARHGAP20, ZNF385D, GLYATL1B, AGAP2, HK3, CACNG6, GLS, NUTM2D,
SPAG8, IL16
